Fingolimod (hydrochloride)_NCI-H460
Homo sapiens, Harmonizome dataset Tahoe Therapeutics Tahoe 100M Perturbation Atlas

Fingolimod (hydrochloride) perturbation in NCI-H460 cell line (Tahoe Therapeutics)

Set type: drug perturbation
Association: gene-drug perturbation associations by differential expression of gene following drug perturbation
Measurement: gene expression by RNA-seq

Increased expression (100):
EFNA5, LIMCH1, MCL1, IGFBP3, EPB41L3, DST, GBE1, MYOF, ASPH, KYNU, NAMPT, GDA, CDH11, ZC3HAV1, TRIO, HERC4, CRIM1, SAMD4A, SRGAP1, ELL2, GPRC5A, PTEN, HSP90B1, ESYT2, SLC2A3,
PDE10A, PSD3, ERRFI1, MFF, PM20D1, COL4A6, USP34, DCBLD2, PABPC1, MSN, FNDC3B, NPAS2, BIRC6, PPFIBP1, IGF2BP3, GOLGA4, COPA, DNER, COL8A1, PCBP2, FLNB, TBC1D8, FNDC3A, ITPRID2, CSGALNACT1,
PYGL, DOCK4, TGFBR1, AVL9, CTSC, P4HB, GRAMD1B, RTN4, CSNK1A1, SLC2A13, TFPI, MDM2, SPAG9, PLEKHA5, CANX, DDX3Y, SPTBN1, GIGYF2, RGS2, SEMA3A, PHLDA1, NEK7, VMP1, LAMC1, KMT2C,
APLP2, ZC3H11A, ASH1L, NBAS, SLC38A2, CENPF, MON2, UTY, ADAMTS6, CLTC, PDIA6, P4HA1, NDRG1, CARD16, ITGB1, PLCB4, SETX, NBEAL1, ZFC3H1, NRCAM, USP9X, ARHGAP29, KMT2E, KTN1, LAMA1

Decreased expression (100):
- TPT1 (tumor protein, translationally-controlled 1)
- VIM (vimentin)
- CD55 (CD55 molecule (Cromer blood group))
- RPLP1 (ribosomal protein lateral stalk subunit P1)
- PDE4D (phosphodiesterase 4D)
- DPP10 (dipeptidyl peptidase like 10)
- PTMA (prothymosin alpha)
- TMSB10 (thymosin beta 10)
- CYP1B1 (cytochrome P450 family 1 subfamily B member 1)
- RPS24 (ribosomal protein S24)
- NALF1 (NALCN channel auxiliary factor 1)
- HSP90AA1 (heat shock protein 90 alpha family class A member 1)
- RPL35A (ribosomal protein L35a)
- CDH13 (cadherin 13)
- RPS8 (ribosomal protein S8)
- FTL (ferritin light chain)
- RPL26 (ribosomal protein L26)
- HSPA5 (heat shock protein family A (Hsp70) member 5)
- RPL12 (ribosomal protein L12)
- RPL37A (ribosomal protein L37a)
- RPL31 (ribosomal protein L31)
- RPS6 (ribosomal protein S6)
- RPLP0 (ribosomal protein lateral stalk subunit P0)
- RPL34 (ribosomal protein L34)
- RPS19 (ribosomal protein S19)
- PDE3A (phosphodiesterase 3A)
- COL5A2 (collagen type V alpha 2 chain)
- RPS27A (ribosomal protein S27a)
- FN1 (fibronectin 1)
- LSAMP (limbic system associated membrane protein)
- RPL9 (ribosomal protein L9)
- RPL36A (ribosomal protein L36a)
- RPL23 (ribosomal protein L23)
- RPL19 (ribosomal protein L19)
- RPLP2 (ribosomal protein lateral stalk subunit P2)
- RPL38 (ribosomal protein L38)
- RPS12 (ribosomal protein S12)
- SMYD3 (SET and MYND domain containing 3)
- SOX4 (SRY-box transcription factor 4)
- RPL37 (ribosomal protein L37)
- PLCB1 (phospholipase C beta 1)
- RPS3 (ribosomal protein S3)
- NAP1L1 (nucleosome assembly protein 1 like 1)
- RPS14 (ribosomal protein S14)
- RPS29 (ribosomal protein S29)
- RPS23 (ribosomal protein S23)
- RPS27 (ribosomal protein S27)
- RPS25 (ribosomal protein S25)
- HLA-B (major histocompatibility complex, class I, B)
- RPS21 (ribosomal protein S21)
- S100A10 (S100 calcium binding protein A10)
- RPL13A (ribosomal protein L13a)
- ADARB2 (adenosine deaminase RNA specific B2 (inactive))
- RPL11 (ribosomal protein L11)
- RPS4X (ribosomal protein S4 X-linked)
- RPL35 (ribosomal protein L35)
- RPS16 (ribosomal protein S16)
- ACTG1 (actin gamma 1)
- RPL7A (ribosomal protein L7a)
- RPS17 (ribosomal protein S17)
- TENM3 (teneurin transmembrane protein 3)
- RPL27 (ribosomal protein L27)
- PTPRM (protein tyrosine phosphatase receptor type M)
- GAPDH (glyceraldehyde-3-phosphate dehydrogenase)
- IER3 (immediate early response 3)
- RPL36 (ribosomal protein L36)
- NCKAP5 (NCK associated protein 5)
- RACK1 (receptor for activated C kinase 1)
- AKR1C1 (aldo-keto reductase family 1 member C1)
- PRKN (parkin RBR E3 ubiquitin protein ligase)
- PCDH9 (protocadherin 9)
- RPS13 (ribosomal protein S13)
- TTC28 (tetratricopeptide repeat domain 28)
- ENO1 (enolase 1)
- RPL39 (ribosomal protein L39)
- MAP7 (microtubule associated protein 7)
- RPL5 (ribosomal protein L5)
- RPL30 (ribosomal protein L30)
- RPS28 (ribosomal protein S28)
- DNAH14 (dynein axonemal heavy chain 14)
- CADM2 (cell adhesion molecule 2)
- GNAS (GNAS complex locus)
- KPNB1 (karyopherin subunit beta 1)
- TENM2 (teneurin transmembrane protein 2)
- RPL27A (ribosomal protein L27a)
- TMSB4X (thymosin beta 4 X-linked)
- HMGB1 (high mobility group box 1)
- WARS1 (tryptophanyl-tRNA synthetase 1)
- RPL4 (ribosomal protein L4)
- RPS20 (ribosomal protein S20)
- S100A6 (S100 calcium binding protein A6)
- RPL8 (ribosomal protein L8)
- RPL28 (ribosomal protein L28)
- RHOB (ras homolog family member B)
- OASL (2'-5'-oligoadenylate synthetase like)
- RPS10 (ribosomal protein S10)
- RPL32 (ribosomal protein L32)
- RANBP17 (RAN binding protein 17)
- UNC5D (unc-5 netrin receptor D)
- AHNAK (AHNAK nucleoprotein)
